DNMT3A (DataSet_03_369)
Homo sapiens, KnockTF

Method: differential expression after knockdown or knockout of a transcription factor or cofactor; direction is not given

Most changed genes, in the source's order (500):
SYS1-DBNDD2 MINDY4 FOXI3 RGPD1 DYNC1LI2 EIF4EBP3 DSCAML1 EFHD1 RFLNA PRR5-ARHGAP8 ACE2 LY75-CD302 ABHD14A-ACY1 NT5C1B P2RY11 TSPYL2 ABHD14A LOC100129361 TNFRSF6B APOC1 DNAL4 BGLAP RHOXF2B ST20 PEDS1-UBE2V1
TTC9 TMEM14C INMT-MINDY4 LOC440434 NSUN5P1 BCL7B LINC00954 LIMS3-LOC440895 SYNRG LDOC1 MIR3652 AMY1C MIR4312 VMA21 FAM157A TBC1D3 NCOR2 H3-3A SNORA48 ARHGEF15 ALOXE3 KCTD14 CUZD1 TGM4 LOC648740
LOC100093631 BAGE5 BAGE4 ZNF267 SPANXA2 MIR1248 AMY2B CT47A1 ATP5MF-PTCD1 EOLA2 FAM27C LDHB AMY1B SCARNA12 SNORD15B BAGE3 LOC649330 CACFD1 ELOA3BP PARVA TRAPPC5 TRIM6-TRIM34 RPL19 SLC35D2 SNORD10
SNORA10 SLC22A9 CEACAM1 RPL37A CLIC4 GRAP2 H2AB1 TRPM8 NEUROD2 SIGLEC14 GAPDH RMRP PAPPA TLR9 CDRT4 RPL3 RPPH1 ASAP2 SLC49A3 HNRNPCL1 TNNI3K HES7 SNORA67 LPAR5 APOM
SORD ATP6V1G1 SSX2 PTMA POTEE C1GALT1C1 NDUFA11 AFF2 ENSA SERF1A SNRPD2 SNORA74A PYY2 CASKIN1 MORF4L2 PHETA2 PNMA6A RPL29 MBD3L3 KIAA1210 CASQ1 CPLX2 RIMKLB SNORD15A RPN2
USP43 CELF1 TRIM64 SLC4A9 LOC145837 ANKRD1 UQCC3 LRRTM2 CBX5 HERC2P3 SERPINH1 PGP FLJ16779 SLC16A5 YJU2B NPM1 KAT14 SNORD17 KIF6 LOC151009 DFFA TRIP12 FLYWCH1 NXF4 HNRNPM
UBE2C CACNA1E LOC158435 HMGN1 RPL18 SCARNA7 ALOX12B BIN1 NIF3L1 MAGEA11 PKM CDC6 KNOP1 LOC100130954 H2BC17 NAXE VPS52 RPL35A NELFE PAX1 TPX2 FAU CYP21A2 SCARNA2 SUN1
GATM HNRNPL XKR7 SNORA64 CEP295 EPN1 RPS21 ATG3 SMPD4 ZNF542P MCM8 NKAPP1 VSIG1 SHTN1 CENPS-CORT ZMAT2 GRM4 HS3ST4 MYBBP1A H2BC15 GLRX5 BRF1 TMPRSS11D GUCY2D DHX8
HNRNPC SFXN1 VBP1 PPP2R1A PEG3 LCA5L SLC15A1 OVOL1 RPS8 ARPC2 NR1I2 ATP8B2 MCM4 EIF4EBP2 B2M IER5 FOXR1 CATIP ZIM3 DENND10 RAB40A MYBL2 SORT1 VIRMA FOXJ2
FABP5 PHF10 YWHAB SYNPO2L SATL1 BABAM2 TMEM183BP REXO2 CHGB TSG1 UCP3 B3GALNT1 CFB AMZ1 PPP4R3C SCARNA21 MTOR C6orf47 CHADL IDI2 ALKAL2 ATP1A2 GNG10 TSNAX SPEM2
RBMX RRN3 MAP2K2 HBS1L PARPBP TSR3 OTUD3 TAX1BP3 RNU4ATAC DCAF6 COXFA4L2 KLF1 INHBC B4GALNT4 PRELP PLIN2 TMEM9B TFR2 MRPS9 METTL6 CYP2W1 GPX8 ACTR2 H3-5 PLA2G12A
PRPSAP2 ADAM29 ZNF581 SEC24D RPS10P7 UBC NXPE3 LMNTD1 SLIT3 NCMAP EMC3 ARL8A ACTR3B STIL FBXO24 DGAT2 EBI3 LOC284551 SCO2 PDZK1P1 SAT1 HKDC1 TRAPPC6B PTPN18 SLC16A11
YIF1A PRC1 PLA2R1 ALK ADGRG3 EDC3 UNG VPS13B SRPK1 LOC730102 MYH11 EIF4G2 FSTL1 FMO1 METTL9 GPR132 ANO9 TERB1 ARMC8 SLC31A1 ZNF580 ELAVL3 APRT NKAPL TMLHE
RNF41 IP6K3 TIMM50 GAL3ST3 KNG1 POLA1 PDS5A PDE4DIP ZNF764 PRPS1 CFP DHX30 SYN1 PNKD PPP1R10 RPSAP52 WEE1 APOE CHL1 ARHGAP11A FLRT2 C2orf78 NCCRP1 HCG26 MLF1
ABCA3 SNORA57 TMEM167A NUDT22 ATXN7L3B BEST2 GCC2 GNA15 LOC643387 PRDM12 TFDP1 PRELID3B YIF1B RPS19 OR2B6 SGIP1 WDR97 C20orf202 YTHDF1 HDGF SNORD97 LCN2 FHL1 EFR3A TXNIP
CD70 ZNF785 CCDC85B MTA1 FRMD7 HSPH1 RPL24 TBC1D22B ERI2 TSGA10IP ARMCX1 PPEF2 OXER1 SDR9C7 BZW2 TMEM164 SNORA81 THSD7B DHX33 GJD3 FABP3 SLC2A6 YWHAH EYA1 STX7
BICD2 ZNF665 SMAD6 GUCA1A TAF8 RGPD6 ADAR PPP3R1 RAB29 SNX31 XDH ITCH JPH4 SRSF3 CYP2D7 TPO C17orf107 RAB32 LOC100132526 TIMM8B CDC42BPB USP47 ZNF592 FKBP15 RPS24
RLIM COPS8 MCM5 ZNF500 H1-0 VIM VPS13C CDR2 ASS1 INSM2 NEURL3 SIRPB1 SNORA2C ADI1 SCARF1 RUMY4 IGF2R KPNA4 EIF3D CTNS FER1L6 UCHL5 SLC9C1 BNIP3 COL11A1
EPB41 PPIL3 IHO1 CNOT1 POLR1D EWSR1 OXT SLITRK6 MYOCD NDUFA9 FSIP2 RPL34 CALR ZFP28 APOBEC3A MEI1 ZKSCAN8 MCM7 SGSH NIPSNAP1 ZNF280C HYCC2 ARMC1 ASIC2 RYR1
NODAL CPT2 RABEPK NCKAP1 RPS15A GNRHR2 PSMA6 NCF2 TBC1D22A RHOH YY1 ENDOU GALC INTU PCYOX1L TM4SF19 DRC3 ANKRD17 ESR1 GABPB1 RAB28 WDR45B ACY1 FBXO38 CDC42
